# CRCGN015_HEPG2_48H:M13

Organism: Homo sapiens
Source: Harmonizome dataset Carcinogenome Chemical Perturbation Carcinogenicity Signatures
Set type: small molecule perturbation
Association: gene-small molecule perturbation associations by differential expression of gene following small molecule perturbation
Measurement: gene expression by L1000 assay

1,2-dichloroethane 96.8 um perturbation at 48 h in HEPG2 (Carcinogenome)

Increased expression (4):
- ANO10 (anoctamin 10)
- KDM5A (lysine demethylase 5A)
- FPGS (folylpolyglutamate synthase)
- UBE2A (ubiquitin conjugating enzyme E2 A)

Decreased expression (7):
CRK MT1X PECR NME6 CDC20 MAFF LIAS
